SCRN1
Homo sapiens, Harmonizome dataset CM4AI KOLF21J CRISPRi Gene Perturbation Atlas

secernin 1. This gene likely encodes a member of the secernin family of proteins. A similar protein in rat functions in regulation of exocytosis in mast cells. Alternatively spliced transcript variants have been described. [provided by RefSeq, Mar 2009] (NCBI Entrez Gene Database, 9805)

Set type: gene perturbation
Association: gene-gene perturbation associations by differential expression of gene A following perturbation of gene B
Measurement: gene expression by RNA-seq

Increased expression (278):
PCDHB10 NXPH3 FABP1 RAX PCDHB6 PCDHB9 PNMA5 ZBTB47 HBA1 BMP8B FAM90A1 ASB12 OLFM4 PRICKLE4 HEATR9 IGFL3 PTPRQ PCDHB14 CAPN14 GABRB2 RS1 HHEX PLVAP ENPP3 SOX7
CD96 SLC5A1 KNG1 GIMAP4 LYNX1 ARSF PGBD4 DENND6B GALR2 TMC2 ATP1A4 NMUR2 ABCA4 ABCA6 NWD2 TIE1 PODN NRSN1 PTGS1 PRDM13 TAS2R13 SP7 TNFAIP2 UBE2U CA9
ADAMTSL2 B3GALT2 TDRD1 KCNIP3 UMODL1 KCNE4 NCCRP1 LBX2 MEIG1 CATSPERH RTL5 CALHM5 RTL9 PLAAT4 MYOCOS GPAT3 SPATS1 GIPC3 ALDOB PCDHGA9 GBP6 SAPCD1 TAFA3 CFAP141 JHY
TEX53 LITAFD FAM240C DAAM2-AS1 AGA-DT DEFB109B GREP1 FYB2 GLYATL1B MUCL3 CLEC20A H2BW1 GPX5 SRGN FMO2 CCR9 GJD2 MIA MYH13 BHLHA9 AWAT1 BKGD OVOL3 SCN10A MAL
TNFRSF14 TEX101 GLIPR1L2 PNPLA1 GDF9 PKD2L1 SLC2A2 LPIN3 TMEM40 TTR TSPAN8 FAM228A STAC3 HNF1B DLK1 PMP22 GDF6 CLDN5 RHOJ RPA4 KLF1 KAZALD1 ADAM7 TRADD NPHS2
BECN2 EVPLL HCK COX7B2 RGCC GRIN3B ZCCHC12 HSPA1L CTAGE9 NACA2 CCDC154 FNDC9 TMEM132E CH25H NLRC3 CLDN34 HSD17B13 SYNE3 AQP8 RETNLB HHATL CATIP LRTM2 TMPPE LDLRAD2
EFCAB12 IGIP ADAP1 ADGRL4 SERPINB3 MEIS1 SFTA2 EVI2A SLC36A2 OR2K2 TCAP CD27 MSR1 SLCO2B1 SPEF1 TF RBM24 ANKRD53 SIGLEC15 TMEM31 INSM1 GPR62 OR4D1 FCHSD1 ITGAD
PCDHGB5 PYHIN1 TMPRSS12 GPNMB NTSR2 BIN2 TFIP11 KCNH4 LPAR5 TRPM1 STMND1 TMEM86B DEFB134 A1CF PXT1 CYP3A43 CROCC2 RORC KRTAP13-4 ACADL SPINT4 KIF19 KCNK18 HEPACAM AOC3
IFNE LPAR6 NLRP12 TCL1B ZNF853 GDPGP1 ZEB1 SLC25A29 MRPL36 FANCE SMC3 H2AC6 ARHGEF18 CAP2 ATG101 USP4 ATP5MC3 MRPL21 MROH1 GRM5 ATP5MC1 CNBD2 GARIN5A ARHGAP36 RTF1
H2BC21 NDUFS1 GNRHR SH3PXD2B LRRC3 CYBA NEDD9 RFXANK TMEFF1 GALM MYNN ZSWIM1 ULK2 ANGPTL7 ERC1 USP6NL VTI1B CCDC107 IFRD2 OBSL1 ZNF625 PAX7 CERS2 BTN2A1 OSMR
HPS4 NOL7 CIAO1 TMEM205 FAM227B RALGDS LMO4 NKIRAS2 ASTN2 TXNIP DBI STON1 MEGF9 TMEM50B HSD17B12 CSRNP2 PSMC2 GPN2 CREB3L1 EMC4 MRPS22 SYTL1 LIF ZNF230 CCNP
SLC2A4RG H2BC18 VPS35

Decreased expression (142):
- CNGA4 (cyclic nucleotide gated channel subunit alpha 4)
- DCAF4L1 (DDB1 and CUL4 associated factor 4 like 1)
- POM121L2 (POM121 transmembrane nucleoporin like 2)
- KCNJ12 (potassium inwardly rectifying channel subfamily J member 12)
- EGFL6 (EGF like domain multiple 6)
- AHNAK2 (AHNAK nucleoprotein 2)
- NFIC (nuclear factor I C)
- FOXO6 (forkhead box O6)
- HPCAL4 (hippocalcin like 4)
- LRRC8E (leucine rich repeat containing 8 VRAC subunit E)
- EBF3 (EBF transcription factor 3)
- CARMIL3 (capping protein regulator and myosin 1 linker 3)
- FRMPD2 (FERM and PDZ domain containing 2)
- CLNK (cytokine dependent hematopoietic cell linker)
- UNC13C (unc-13 homolog C)
- SYCE3 (synaptonemal complex central element protein 3)
- CACNA1I (calcium voltage-gated channel subunit alpha1 I)
- TFR2 (transferrin receptor 2)
- MYO18B (myosin XVIIIB)
- LXN (latexin)
- EBI3 (Epstein-Barr virus induced 3)
- OR2AG1 (olfactory receptor family 2 subfamily AG member 1)
- EYA4 (EYA transcriptional coactivator and phosphatase 4)
- SLC5A8 (solute carrier family 5 member 8)
- IQCJ (IQ motif containing J)
- CD36 (CD36 molecule (CD36 blood group))
- SLC13A5 (solute carrier family 13 member 5)
- ZDHHC11B (zDHHC palmitoyltransferase 11B (putative))
- DLX3 (distal-less homeobox 3)
- CALCR (calcitonin receptor)
- CD79B (CD79b molecule)
- SPMIP8 (sperm microtubule inner protein 8)
- CDC42EP4 (CDC42 effector protein 4)
- GABRR1 (gamma-aminobutyric acid type A receptor subunit rho1)
- RUMY3 (RUMY family member 3)
- IL16 (interleukin 16)
- NPM2 (nucleophosmin/nucleoplasmin 2)
- EEA1 (early endosome antigen 1)
- SCARF1 (scavenger receptor class F member 1)
- CAPN11 (calpain 11)
- OVGP1 (oviductal glycoprotein 1)
- STRIT1 (small transmembrane regulator of ion transport 1)
- ARHGAP40 (Rho GTPase activating protein 40)
- LTC4S (leukotriene C4 synthase)
- CCDC7 (coiled-coil domain containing 7)
- HS1BP3 (HCLS1 binding protein 3)
- TCF15 (transcription factor 15)
- CAV1 (caveolin 1)
- POLE4 (DNA polymerase epsilon 4, accessory subunit)
- VAMP2 (vesicle associated membrane protein 2)
- ZNF286A (zinc finger protein 286A)
- STAU2 (staufen double-stranded RNA binding protein 2)
- DVL1 (dishevelled segment polarity protein 1)
- KCNA3 (potassium voltage-gated channel subfamily A member 3)
- H2BC26 (H2B clustered histone 26)
- GSTM4 (glutathione S-transferase mu 4)
- TMEM269 (transmembrane protein 269)
- TGFBI (transforming growth factor beta induced)
- ZNF419 (zinc finger protein 419)
- MAN2A1 (mannosidase alpha class 2A member 1)
- SSR2 (signal sequence receptor subunit 2)
- SLC43A2 (solute carrier family 43 member 2)
- EBP (EBP cholestenol delta-isomerase)
- PIK3CB (phosphatidylinositol-4,5-bisphosphate 3-kinase catalytic subunit beta)
- WDR62 (WD repeat domain 62)
- MTMR1 (myotubularin related protein 1)
- CFAP68 (cilia and flagella associated protein 68)
- TMC6 (transmembrane channel like 6)
- SMARCAL1 (SNF2 related chromatin remodeling annealing helicase 1)
- PLSCR1 (phospholipid scramblase 1)
- GCSH (glycine cleavage system protein H)
- PIPOX (pipecolic acid and sarcosine oxidase)
- ZFPL1 (zinc finger protein like 1)
- SPAG9 (sperm associated antigen 9)
- FSTL4 (follistatin like 4)
- TFEB (transcription factor EB)
- SNAP25 (synaptosome associated protein 25)
- CDH9 (cadherin 9)
- BAIAP2 (BAR/IMD domain containing adaptor protein 2)
- C5orf22 (chromosome 5 open reading frame 22)
- FBXO7 (F-box protein 7)
- MAFK (MAF bZIP transcription factor K)
- ANO4 (anoctamin 4)
- ECT2L (epithelial cell transforming 2 like)
- KREMEN2 (kringle containing transmembrane protein 2)
- SKAP1 (src kinase associated phosphoprotein 1)
- ALDH1A3 (aldehyde dehydrogenase 1 family member A3)
- CEND1 (cell cycle exit and neuronal differentiation 1)
- PIWIL2 (piwi like RNA-mediated gene silencing 2)
- KLF9 (KLF transcription factor 9)
- TNFRSF10A (TNF receptor superfamily member 10a)
- RHBDL3 (rhomboid like 3)
- OSCAR (osteoclast associated Ig-like receptor)
- SLC5A12 (solute carrier family 5 member 12)
- NUCB1 (nucleobindin 1)
- GK5 (glycerol kinase 5)
- TP53 (tumor protein p53)
- FADS2 (fatty acid desaturase 2)
- SPATA20 (spermatogenesis associated 20)
- PPP1R9B (protein phosphatase 1 regulatory subunit 9B)
- CCDC91 (coiled-coil domain containing 91)
- PINK1 (PTEN induced kinase 1)
- DAP (death associated protein)
- TMEM120B (transmembrane protein 120B)
- MICU1 (mitochondrial calcium uptake 1)
- EHMT1 (euchromatic histone lysine methyltransferase 1)
- SLC22A1 (solute carrier family 22 member 1)
- ITPR3 (inositol 1,4,5-trisphosphate receptor type 3)
- ANKDD1A (ankyrin repeat and death domain containing 1A)
- HECW1 (HECT, C2 and WW domain containing E3 ubiquitin protein ligase 1)
- BCS1L (BCS1 ubiquinol-cytochrome c reductase complex chaperone)
- TMEM38A (transmembrane protein 38A)
- EBF1 (EBF transcription factor 1)
- RETREG1 (reticulophagy regulator 1)
- NEK4 (NIMA related kinase 4)
- TRIM9 (tripartite motif containing 9)
- IGDCC3 (immunoglobulin superfamily DCC subclass member 3)
- NPAT (nuclear protein, coactivator of histone transcription)
- ONECUT1 (one cut homeobox 1)
- YJEFN3 (YjeF N-terminal domain containing 3)
- PLOD3 (procollagen-lysine,2-oxoglutarate 5-dioxygenase 3)
- DCUN1D5 (defective in cullin neddylation 1 domain containing 5)
- RGS19 (regulator of G protein signaling 19)
- ASL (argininosuccinate lyase)
- USP36 (ubiquitin specific peptidase 36)
- PPM1H (protein phosphatase, Mg2+/Mn2+ dependent 1H)
- FDXR (ferredoxin reductase)
- YIF1B (Yip1 interacting factor homolog B, membrane trafficking protein)
- THOC7 (THO complex subunit 7)
- SHMT2 (serine hydroxymethyltransferase 2)
- ZBTB14 (zinc finger and BTB domain containing 14)
- ACAD9 (acyl-CoA dehydrogenase family member 9)
- TNK1 (tyrosine kinase non receptor 1)
- TGFB2 (transforming growth factor beta 2)
- COL6A2 (collagen type VI alpha 2 chain)
- COPB1 (coat protein complex I subunit beta 1)
- ANKS1B (ankyrin repeat and sterile alpha motif domain containing 1B)
- YY1 (YY1 transcription factor)
- SORCS2 (sortilin related VPS10 domain containing receptor 2)
- SYNE1 (spectrin repeat containing nuclear envelope protein 1)
- PSMB10 (proteasome 20S subunit beta 10)
- TMEM120A (transmembrane protein 120A)
